Gene set: CPC017 MCF7 24H-ttnpb-10.0
Species: Homo sapiens
Database: Enrichr library LINCS L1000 Chem Pert
Set type: genes differentially expressed after treatment with a drug or compound
Resource: https://clue.io/

Up-regulated or higher (34):
RAB11FIP2, GNL3L, ABHD5, DPT, GRID2, AP3D1, TRIM13, KCNF1, EIF3M, KCNK7, GUF1, NUS1P3, FKBP1A, IL15, CDKN2D, TP53BP1, APIP, USP14, IGF1R, LRP5L, CUL9, BBIP1, ESR1, RECK, AKT1,
SYK, PLCE1, ZWINT, INTS3, SLC27A3, CLDN7, BCL10, CRYGA, CRYGC

Down-regulated or lower (26):
ATP2A3, BIRC5, INO80B, TRAPPC6A, ACKR4, CAPN9, BEND5, HAGH, PUS7L, PHGDH, IKBKE, MINDY1, HTR2C, OPLAH, KYAT3, IL6ST, CPNE3, IMPG1, CDC14A, MARS1, GPR161, LINC01565, EDRF1, CMA1, FLJ11292,
ODR4
